K562 CELECOXIB 100NM 24H
Homo sapiens, Enrichr library Sciplex Drug Perturbation Signatures 2025

Set type: genes differentially expressed after treatment with a drug or compound
Resource: https://jaspar.elixir.no/

Up-regulated or higher (499):
ABCC4, ABO, ACACA, ACADM, ACBD3, ACER3, ACLY, ACO2, ACSL3, ACTG1, ACTN4, ADAMTS14, ADAMTS3, ADCY8, AFDN, AFG2A, AFMID, AGAP1, AIG1, AK1, AK8, AKAP11, AKR1B10, AMFR, ANAPC16,
ANAPC5, ANGPT1, ANKMY1, ANKRD11, ANKRD17, ANKRD26, ANKRD27, ANLN, AP2S1, ARFGEF2, ARHGAP24, ARHGAP35, ARID1A, ARMC8, ASCC2, ASF1B, ASPM, ATG10, ATL2, ATP1B3, ATP5F1B, ATP6V0D1, ATRX, BCAP29, BCAT1,
BIRC6, BMAL2, BMP2K, BPTF, BRAF, BRWD1, BUB1B, BUD23, CA12, CA8, CABIN1, CAPZB, CBFB, CCDC32, CCDC6, CCNF, CDC42BPB, CDC5L, CDKAL1, CENPB, CEP85, CHD4, CHD7, CHLSN, CHPT1,
CKAP5, CLIC4, CLYBL, CMIP, CMSS1, CMTM6, CNKSR3, COG5, COPA, COX5B, CPQ, CPSF1, CR1L, CRPPA, CTCF, CUL5, CYRIB, DCAF1, DCAF6, DCAF7, DDX42, DENND1A, DENND4A, DENND5A, DENR,
DGCR8, DHCR7, DMD, DMXL1, DNAJA1, DNAJC6, DOK7, DOT1L, DPP3, DSTN, DYNC1H1, DYNC2I1, EFTUD2, EIF3A, EIF3H, ELF2, ELOVL6, EP300, EP400, EPC2, ERBIN, ERCC8, ESYT1, ETF1, EXOC4,
EXOSC10, F8, FADS2, FAF1, FAM184A, FANCC, FANCD2, FARS2, FASN, FBXO17, FBXW7, FCHSD2, FDFT1, FKBP5, FLOT1, FNDC3B, FRYL, FYB1, GALNT1, GATAD2A, GDA, GFPT1, GGA2, GLG1, GOLGA2,
GOLIM4, GPATCH2L, GPR107, H1-10, HADHB, HBE1, HBG1, HDAC1, HECTD4, HNRNPA1, HNRNPF, HNRNPR, HS2ST1, HSPG2, IARS1, IKBIP, IKBKB, IMMP2L, INPP4A, INSIG1, IPO11, KATNIP, KCNQ5, KDM4B, KDM5B,
KDM6A, KEL, KHDRBS1, KHSRP, KIAA0232, KIAA1958, KIF13A, KIF15, KIF16B, KIF4A, KLHL24, KLHL8, KMT5A, KMT5B, LARP1B, LATS1, LCOR, LCORL, LDHB, LEPROT, LGR4, LIMS1, LMBR1, LNPK, LONP1,
LONP2, LPIN1, LRIF1, LRPPRC, LRRC4B, LSG1, LUC7L3, LYRM4, MAGI3, MAP3K5, MAP4K3, MAPK1, MAPK6, MASTL, MAU2, MBNL2, MBOAT1, MBTPS2, MCAM, MCCC1, MCPH1, MCU, MECP2, MELK, MFHAS1,
MGST1, MKI67, MLLT10, MMS19, MOB3A, MORC3, MRTO4, MTA3, MTHFR, MTOR, MTREX, MUSK, MYB, MYO19, NAV1, NCAPG2, NCOA1, NCOR1, NDUFV3, NFATC2, NFATC2IP, NFIA, NKTR, NLN, NQO1,
NR6A1, NRDC, NRIP1, NSD3, NT5C3A, NUDT3, NUMBL, NUP153, NUP214, NUP62, ODR4, ORC3, P4HA1, PACS1, PARD3, PARP1, PCCB, PCSK6, PDE4A, PDE4D, PDE7A, PDIA3, PDPK1, PDS5A, PDZD8,
PFKP, PGPEP1, PHACTR2, PHF20, PHF21A, PI4KA, PIK3C2A, PIP4P2, PJA2, PKN1, PLIN3, PLOD3, PNN, PNPT1, POFUT1, POLK, POLR1D, POM121, PON2, PPA1, PPM1E, PPM1F, PPP1R12B, PPP2R5C, PPP2R5E,
PPP4R3A, PRCP, PRIM2, PRKAR2B, PRKCB, PRKDC, PRPF8, PSMD1, PTGES3, PTGR1, PTPRJ, QRICH1, R3HDM2, RAB2A, RAB31, RAD21, RAD51C, RAI14, RALGAPB, RANBP2, RAP1GAP, RARS2, RBBP6, RBFOX2, RBM15,
RBM33, RBM5, RBPJ, RCOR1, RDH10, REEP5, REPS1, REV1, REV3L, REXO4, RHAG, RIPOR3, RLF, RNF24, RNMT, RPL15, RPL31, RPL39, RPLP1, RPRD1A, RPS14, RPS6KA3, RPS6KC1, RPTOR, RREB1,
RRP1B, RSBN1, RSF1, RSL24D1, RSRC1, RSU1, RUNDC1, RUNX1, RUVBL2, SAAL1, SCAF11, SCAMP4, SCARB1, SCD, SCYL2, SDHA, SEC24D, SELENOI, SELENOO, SERPINA2, SFMBT2, SFTPA2, SFXN5, SIN3A, SIRAL2,
SLC25A13, SLC25A17, SLC25A33, SLC25A37, SLC27A2, SLC37A3, SLC39A10, SLC39A11, SLC6A8, SLCO2B1, SLMAP, SLTM, SMG6, SMIM44, SMU1, SNW1, SNX1, SORCS1, SORT1, SPATS2L, SPC24, SPC25, SPIRE1, SQLE, SRRM2,
SSBP2, ST3GAL3, ST6GAL1, ST8SIA6, STAM, STAT3, STAT5B, STIL, STK40, STT3A, STXBP5, SUGP2, TAB2, TARS1, TBC1D5, TCAIM, TCF12, TCF20, TCF7L2, TET1, TFCP2, TFDP2, TFPI, TGFB1, TGFBR1,
THOC2, THRAP3, TIAM2, TLE5, TLK1, TM9SF3, TMEM120B, TMEM164, TMEM267, TMEM50B, TMTC3, TNFRSF10B, TNFRSF1B, TNIK, TNRC6B, TOP1, TOR1AIP1, TPGS2, TPR, TRA2B, TRAK1, TRAP1, TRIM44, TRIT1, TRMT11,
TRMT2A, TRRAP, TSC22D4, TSEN2, TSG101, TTC17, TTC27, TUSC3, TYW1, TYW1B, UBE2B, UBE2H, UBQLN1, UBXN2A, UFD1, UIMC1, UNC13D, URB1, USP9X, VCL, VDAC2, VPS41, VPS8, VWDE, WAC,
WDR33, WNT5B, WRN, WWP2, XPO1, XPO4, XPO5, XPR1, XRN1, XYLT2, YIF1B, ZBTB44, ZC3H13, ZCCHC4, ZCCHC7, ZCCHC8, ZCRB1, ZEB2, ZFAND3, ZMYM4, ZNF37A, ZNF785, ZRANB2, ZRANB3

Down-regulated or lower (498):
AAK1 ABCF2 ABL1 ADARB1 ADGRV1 AFF1 AHCYL2 AK4 AKR1A1 ALDH18A1 ANKS1A ARHGAP18 ARID4B ARIH1 ARL15 ARL6IP6 ARL8B ARPC2 ARTN ASAP1 ASH1L ATAD3A ATAD5 ATF7IP2 ATG14
ATG7 ATP2A2 AXIN1 BAIAP2L1 BAZ1B BCAS3 BCL7A BCR BLTP2 BNIP3L BRAT1 BRCA1 BRI3BP BSG BTBD1 CALU CAMTA1 CAP1 CAPNS1 CAPZA2 CARS1 CBFA2T3 CBL CCDC57 CCDC91
CCNY CDC27 CDC42BPA CDC42SE2 CDCP1 CDK19 CELF2 CENPF CENPP CEP192 CEP85L CFAP161 CFAP20DC CHORDC1 CHST11 CLASP2 CLASRP CLCN3 CLPTM1 CLTC CLUH CNOT1 CNOT10 COG4 COG8
COMMD1 CPEB1 CPED1 CRKL CRY1 CTBP2 CTDSPL2 CTNNA1 CTSD CUL3 CUX1 CXXC5 CYB5R4 CYP20A1 CYTH1 DAAM1 DAPK1 DBF4B DBT DCAF10 DDX6 DENND1B DEPDC5 DERL1 DHX36
DHX9 DIAPH1 DIDO1 DLG1 DNAJA3 DNAJB6 DNAJC5 DNAJC8 DNAJC9 DNMT3B DNPEP DOCK11 DOCK2 DPP9 DSCAM DSTYK ECD ECHDC1 EGLN3 EIF4G1 EIF4G3 EIPR1 ELL2 ELOF1 EML4
ENO1 ENPP3 ENSA EPB41L2 ERI3 ESRRA ESRRB EVL EZR FAM13B FAM168A FAM178B FASTKD1 FBXO11 FBXW11 FDPS FGF13 FKBP8 FLNA FNIP2 FOXK1 FTH1 G3BP1 GALNT10 GART
GATAD2B GFM1 GIPR GLS2 GOLM2 GPATCH1 GPATCH8 GPBP1L1 GPC5 GRAP2 GSE1 GTF3C2 H2AZ2 H3-3B HACD3 HADHA HBG2 HDGF HELZ HIP1 HIPK3 HIRA HMBOX1 HMGA1 HNRNPA3
HNRNPM HOMER1 HOOK3 HSP90AA1 HSP90AB1 HSP90B1 HSPA5 HSPB1 HYCC2 ICA1 IMMP1L IMMT INTS6 INTS8 IPO7 IQGAP1 IRAK1 ITCH ITFG1 JAK1 JARID2 JMJD1C JPT1 KANSL1 KAZN
KDM2B KHDC1 KIF11 KIF18B KIF2A KIFC3 KLHL22 KMT2A KMT2E KNOP1 KPNA3 KPNA6 KPNB1 KRT18 KRT8 KYAT1 LARP4B LCMT1 LDLR LETMD1 LIN54 LMNA LMNB1 LRBA LRP12
LTBP1 LYN MACC1 MACF1 MAN1A2 MAP3K14 MAP3K2 MAP3K3 MAP3K7 MAPK14 MAPKAP1 MARCHF3 MARCHF6 MARK4 MAST2 MAX MAZ MCM10 MDC1 MDN1 MED13L MEF2C MFN2 MLEC MLXIP
MOV10 MRPL13 MRPL48 MRPS27 MSI2 MTF2 MYO18B MYO1D MYO1F MYO9B N4BP2L2 NAA25 NACC1 NBAS NCOA4 NEDD4 NEK1 NFAT5 NFE2L1 NGLY1 NIBAN1 NMU NOL9 NPRL3 NR3C1
NSD2 NSMAF NSMCE2 NUCB1 NUDT5 NUFIP2 NUMB NUP107 NUP42 OTUD5 OTUD7B PA2G4 PACSIN2 PAFAH1B1 PAICS PAIP2 PAPSS1 PCYT1A PDE8A PDIA4 PDS5B PDXK PGK1 PHACTR4 PHC3
PHF12 PHF3 PHTF1 PHTF2 PICALM PIF1 PIGL PIK3R4 PIP4K2A PITPNA PITX1 PKIB PLEC POLR1A PPA2 PPIB PPIP5K2 PPM1G PPP3CA PPP6R3 PRDM10 PRKCA PRKD3 PROC PRR11
PSMA3 PSMD11 PSMD5 PTBP3 PTCD3 PTK2 PTPRA PTPRS PUS10 R3HDM1 RAB10 RAB3GAP2 RAB6A RABGAP1L RAD51B RAD9A RALGAPA1 RANBP10 RARS1 RASSF3 RB1CC1 RBBP8 RBM3 RDX RERE
REST RFWD3 RHBDD2 RHD RHEB RHOBTB3 RILPL1 RNASE3 RNF149 RNF216 RNFT2 RNGTT RPL11 RPL23A RPL28 RPL30 RPL35A RPL7A RPL8 RPL9 RPLP2 RPS11 RPS23 RPS5 RPS6
RPSA RRM1 RTN3 SARS2 SBNO1 SCFD2 SCN9A SEC13 SEH1L SEMA4B SENP5 SERINC5 SESN2 SETX SF3A3 SFPQ SGMS1 SHARPIN SHTN1 SIPA1L1 SLC22A23 SLC25A1 SLC25A21 SLC38A1 SLC39A6
SLC3A2 SLC6A6 SMAD3 SMAP2 SMYD3 SNAP29 SOAT1 SPATS2 SPIDR SPPL3 SQSTM1 SRMS SRSF4 SSR3 STAG2 STAU2 STEAP1B STK38 STON2 STRIP2 STX5 SURF4 SYNCRIP SYTL2 TAF4
TAOK3 TASOR2 TBC1D22A TBCE TBL1XR1 TES TET3 TFDP1 TFR2 TGOLN2 TMEM116 TMEM167A TMEM245 TMEM248 TMEM260 TMPO TNNT1 TNPO2 TNRC18 TOPBP1 TRIM11 TRIM27 TRIM38 TRNAU1AP TRPC4AP
TSC22D2 TTC28 TUBB TULP4 TXLNA TXNIP UBA2 UBE2D3 UBE2E1 UBE2L3 UBE3A UBR3 UBR4 UGGT2 UQCRC1 USP14 USP15 USP25 USP32 VAPA VMP1 VTI1A WARS1 WDR19 WDR20
WDR26 WDR44 WWOX XPO6 XRCC5 YES1 YTHDF2 YWHAZ ZBTB35 ZDHHC14 ZDHHC20 ZDHHC3 ZFPM2 ZFR ZFYVE16 ZNF106 ZNF124 ZNF148 ZNF367 ZNF398 ZNF609 ZNF644 ZZZ3
